Characterization Chronic Myeloid Leukemia GSE100026 1
Homo sapiens, Enrichr library RNAseq Automatic GEO Signatures Human

Study: GSE100026
Set type: genes differentially expressed between conditions of a GEO RNA-seq study

Up-regulated or higher (250):
ABCA13, ACSM3, ACTN1, ADGRG3, ADISSP, AFF2, ALDH3B1, ALDH4A1, ANKRD18A, ANO10, ANXA3, APMAP, ARG1, ATP8B4, AUNIP, AURKB, AZU1, B4GALT5, BASP1, BCL2L15, BDH1, BEX1, BIRC5, BPI, BSPRY,
BST1, C1orf226, C21orf58, CAMP, CCDC125, CCNA2, CCNB2, CD177, CD24, CD34, CD59, CDC25C, CDC45, CDC6, CDCA2, CDCA3, CDCA5, CDCA7L, CDCA8, CDKN3, CEACAM1, CEACAM3, CEACAM4, CEACAM6, CEACAM8,
CEBPE, CENPU, CENPW, CFAP119, CHI3L1, CILP2, CIP2A, CITED2, CITED4, CKAP2L, CKAP4, CLC, CLEC11A, CLEC5A, CLSPN, CLTCL1, COL17A1, COL23A1, CORO2A, CPNE2, CPNE3, CPXM1, CRISP2, CRISP3, CTSG,
CYP4F3, DAPK2, DEFA1, DEFA3, DEFA4, DEFA8P, DHFR, DIAPH3, DMC1, DPPA4, DYSF, DZIP1L, E2F1, ELANE, EPX, ERG, FANCI, FAR2, FCAR, FES, FHL2, FOXM1, FSTL3, FUT4, GADD45A,
GFI1, GFOD2, GGH, GHRL, GMNN, GSN, GTSE1, GYS1, H1-0, H2AX, H2AZ1, HDGF, HJURP, HK3, HLX, HMGB2, HMGB3, HMGN2, HP, HSPA4L, HTRA3, HYAL3, ICA1, IL18, INHBA,
IQGAP3, ITGA9, KCNK5, KIF14, KIF20A, KIF2C, KIFC1, KLF5, LCN2, LDHA, LRG1, LRP3, LRRC4, LRRC75B, LTF, M1AP, MAFG, MARCKS, MBOAT2, MCM10, MCM2, MGST1, MICALL2, MID1IP1, MMP8,
MMP9, MNS1, MPO, MS4A3, MSRB1, MSRB3, MXD3, NCAPG, NCF4, NOS1AP, NPW, NTNG2, NUCB2, NXF3, OLR1, ORC1, ORM1, OSBPL1A, P2RX1, P4HB, PADI4, PCBP3, PCLAF, PCNA, PDE6H,
PGD, PGLYRP1, PIWIL4, PKMYT1, PLAU, PLB1, PLBD1, PLK1, PLPPR3, POLE, PRC1, PRG2, PRG3, PRRT4, PSG6, PTGES, PTGR1, PYGL, QTGAL, RAB13, RAB44, RAC3, RAD51, RAD51AP1, RECQL4,
RFLNB, RGL4, RNASE2, RNASE3, RP11-872D17.8, RRAGD, RTN3, S100A12, S100A8, SCCPDH, SCD, SCN9A, SERPINB1, SKA3, SLC22A4, SLC26A8, SLC27A2, SLC28A3, SLC29A1, SLC2A5, SLC75A1, SLPI, SMIM24, SPAG5, SPC24,
SPNS2, SPNS3, SRGN, SRPK1, STOX2, SV2A, TACSTD2, TALDO1, TARM1, TCN1, TENT5A, TESMIN, TMEM216, TMEM44, TOP2A, TP53I3, TPX2, TROAP, TXN, TYMS, UBE2C, UGCG, VAT1, VSTM1, ZDHHC19

Down-regulated or lower (250):
TNS3, IRF4, ZFYVE28, ZDBF2, SLFN5, GIMAP8, LPAR5, SEPTIN10, DOCK9, FCMR, TBX21, TIFAB, TRBJ1-3, ZNF204P, PRF1, DSC1, PPP1R16B, LPXN, PARP15, PTPRO, APBB1, RP11-701H24.9, CTSO, RP11-1094M14.8, SBK1,
AUTS2, PLEKHF1, ABLIM1, PTPN4, RP11-686D22.10, LY9, GPRIN3, NCR3, CD28, LRRC8C, CALHM2, PATL2, CCR5, IL24, BLNK, GATA3, GOLGA7B, TIGIT, SERPINB9, TCEA3, TRBJ1-4, PPM1K, SLAMF7, TRAV17, CAPN2,
GVINP1, CCDC50, APOL3, PRDM1, GIMAP4, SLAMF6, FCRL3, KLRD1, SH3TC1, FCRL6, TCF7, HIVEP3, SKAP1, LAG3, SLFN12L, KCNA3, MTSS1, CAMK4, TIAM1, IGHD, GIMAP7, GZMB, TRGV2, TRAC, FGFBP2,
OAS2, CD27, IL32, ITPR3, PDZD4, ARHGAP32, EFR3A, GBP1, CD22, AC013264.1, IL2RB, TRGV8, ZAP70, STAT4, RGMB, HMGB3P32, TRAF5, AMIGO2, TRIM22, LCK, EOMES, ST3GAL5, DRC2, THEMIS, MAP3K7CL,
CDC25B, PTCH1, ITGB7, TRBC2, HKDC1, GIMAP5, CRTAM, GIMAP6, BIN1, CD3E, JAKMIP1, RNF157, WFS1, SAMD3, TBC1D4, GIMAP1, WNT10B, FBXL16, MCUB, KLRC3, ZBTB25, CRYBG3, HLA-DMB, LBH, GBP4,
CD2, CTLA4, OXNAD1, ADAMTS10, SH2D2A, SEL1L3, TRABD2A, CASK, IRF8, BTG1P1, LEF1, TTC39B, PITPNM2, TRAV12-2, NR3C2, INPP4B, GZMM, TLE2, RAB30, PACSIN1, PCED1B, EVL, MS4A1, KLRC4-KLRK1, BCL9L,
SH2D1B, FCGBP, LPAR6, GZMA, SH2D1A, AXIN2, PLCL1, MALT1, UBASH3A, TUB, GNLY, GASK1B, CARD11, FAM153A, CD3D, ABCD2, BACH2, CIITA, ABCB1, CMKLR1, FYN, GRAP2, IL7R, CTD-2545M3.6, SPOCK2,
CD160, STAB1, CX3CR1, TGFBR3, C2CD4D, ARL4C, CLEC2D, USP28, ATP8B2, ITK, SFMBT2, TRBC1, LRP1, TRBV23-1, S1PR5, TNFRSF25, CAMK2D, CACNA2D2, ENPP5, CD6, TRAF1, NELL2, GIMAP2, PRKCH, CHMP7,
KLRK1, BTN3A2, MAGEE1, TXK, CARNS1, KLF12, BCL11B, CCR7, PAX5, RASGRF2, BTN3A3, SNX25, MAN1C1, MDFIC, MEOX1, LILRB1, RIC3, MYBL1, MAML2, CD247, PCGF5, TBC1D9, CD8A, MYO1E, FASLG,
HABP4, CD7, LTBP3, CD5, IGHM, PLCG1, ZNF600, RASGRP1, TRDC, MYO6, NT5E, PIK3IP1, KLRC4, RORA, TC2N, HLA-DOA, GZMH, IKZF3, PLXNB2, TTC16, KLRC2, RCAN3, OR10G2, PYHIN1, ZNF831
